Organism: Homo sapiens
Source: Enrichr library RummaGEO DrugPerturbations 2025
Set type: genes differentially expressed after treatment with a drug or compound
Resource: https://rummageo.com/

Up-regulated or higher (1378):
A1BG, A1CF, AARSD1, AASS, ABCB1, ABCC2, ABCC3, ABCG2, ABHD4, ACAA2, ACBD3, ACBD5, ACTA2, ACVR2B, ADA, ADAM10, ADAM17, ADAM23, ADAMTS4, ADAP2, ADD2, ADGRE2, ADGRG6, ADGRL2, ADH6,
ADNP, AEN, AFMID, AGAP6, AGMAT, AGPAT5, AHSA1, AIFM2, AK3, AKAP12, AKAP7, AKIRIN1, AKR1B1, AKR1B10, AKR1B15, AKR1C1, AKR1C2, AKR1C3, ALDH1A1, ALDH1B1, ALDH1L2, ALDH2, ALDH3A1, ALG11, ALG14,
ALPK2, ALX1, AMFR, AMOTL2, ANGEL2, ANKEF1, ANKRD1, ANKRD13D, ANKRD18B, ANKRD29, ANKRD33B, ANKS1B, ANO5, ANXA4, ANXA6, AP1M1, APBA2, APH1B, APLP1, APOBEC3C, APOBEC3D, APOL2, APOOL, AQP7, AREG,
ARHGAP44, ARHGEF10, ARHGEF11, ARHGEF26, ARHGEF40, ARID3A, ARID5B, ARIH1, ARK2C, ARL14EP, ARSL, AS3MT, ASB15, ASNS, ASRGL1, ATAD3C, ATF6, ATP1B3, ATP5F1A, ATP6AP2, ATP6V1A, ATP6V1D, ATRX, ATXN7, ATXN7L1,
AVL9, AXL, B3GAT2, B3GNT7, B4GALNT1, B4GALT1, BACE2, BACH2, BAIAP2L2, BAMBI, BAX, BBC3, BBS4, BCCIP, BCDIN3D, BCL11B, BCL2, BCL2L15, BCL6, BCO1, BDKRB2, BEND7, BEX2, BEX3, BICC1,
BLMH, BLOC1S2, BLOC1S3, BLOC1S5, BMAL2, BMERB1, BMPR1B, BORCS7, BPNT1, BROX, BRWD1, BSCL2, BTBD10, BTBD9, BTG2, BTN3A1, C10orf67, C10orf90, C11orf58, C12orf75, C19orf12, C1orf115, C1orf174, C1QBP, C1QTNF1,
C2orf15, C6orf132, C6orf89, CA12, CA14, CA2, CACNA1A, CACNA1D, CACNG5, CALCOCO2, CALD1, CAMK1D, CAMK2B, CARD8, CARMIL1, CARNMT1, CAVIN1, CAVIN2, CCAR1, CCBE1, CCDC107, CCDC170, CCDC181, CCDC186, CCDC190,
CCDC34, CCDC43, CCN5, CCNG1, CCPG1, CD47, CD82, CD84, CDC42SE1, CDC42SE2, CDH6, CDIN1, CDK13, CDKL1, CDPF1, CDX2, CEBPG, CEBPZOS, CELF4, CEMIP2, CEP15, CEP290, CEP41, CEP43, CEP55,
CES2, CES3, CFAP251, CGREF1, CHGB, CHORDC1, CHRFAM7A, CHST3, CHST6, CISD1, CLDN1, CLDN2, CLEC17A, CLK3, CLMP, CLN8, CLPX, CLSPN, CLU, CMBL, CNNM1, CNNM2, CNOT2, CNOT6L, CNOT7,
CNOT9, CNTN1, COCH, COG7, COL4A1, COL4A2, COL6A3, COLGALT1, COQ10B, COQ2, CORIN, CORO1C, COX11, COX15, CPB1, CPEB4, CPLX2, CPVL, CRB1, CREBL2, CREM, CRIPT, CRK, CSF1, CSF2RA,
CSGALNACT1, CSGALNACT2, CSNK2A2, CSTA, CT45A10, CTNNB1, CTNS, CTR9, CTSK, CTSL, CXCL14, CXCL16, CXCL5, CXXC1, CYBB, CYCS, CYFIP2, CYP20A1, CYP24A1, CYP3A5, CYP4F11, CYP4F3, DAAM1, DBN1, DCAKD,
DCDC2, DCLRE1C, DCP1A, DCUN1D3, DDB1, DDB2, DDRGK1, DDX52, DDX56, DDX6, DEGS2, DENND10, DEPDC7, DHFR2, DHRS3, DHX33, DIO2, DKK1, DLX1, DLX6, DMAC2L, DMD, DNAI3, DNAJA1, DNAJB5,
DNAJC2, DNAJC21, DNAJC22, DNAJC3, DNAJC7, DNMT3A, DNTTIP2, DOK7, DPH1, DPP6, DPPA4, DPYSL4, DR1, DRAM1, DSC3, DSEL, DSN1, DSTYK, DTX4, DUSP3, DYNLT4, DYRK4, DZIP1, EBF1, EDA2R,
EDARADD, EDN1, EFCAB10, EFNA2, EFNA5, EFNB1, EFR3B, EHD2, EI24, EID3, EIF3J, EIF3M, EIF4E3, EIF5A2, EIF5B, ELAVL3, ELOVL2, ELOVL4, ELP2, EMCN, EMILIN3, EML1, EMP2, EMX1, EPB41L2,
EPDR1, EPHB6, ERCC8, ERICH1, ERICH5, ETNK1, ETV3, ETV6, EVC, EXOC3L2, F2R, F2RL2, FAAP24, FAM107A, FAM107B, FAM110D, FAM124A, FAM149A, FAM171B, FAM184B, FAM234B, FAM241A, FAM43B, FAM81A, FAM89A,
FANCD2, FASN, FBXL18, FBXL20, FBXO17, FBXO2, FBXO22, FBXO33, FBXO44, FDXR, FECH, FEM1C, FFAR2, FGA, FGB, FGF12, FGF13, FGF23, FGFR1, FGG, FHIP2A, FILIP1, FIS1, FKBP11, FKBP14,
FLCN, FLRT2, FLT4, FLVCR1, FLYWCH1, FMR1, FOXD2, FOXL2, FOXP2, FOXQ1, FRA10AC1, FRMD8, FSTL1, FSTL3, FTH1, FTL, FXYD2, FYB1, FZD5, FZD8, FZD9, GABARAPL1, GABBR2, GABRA5, GABRB3,
GADD45A, GAN, GAREM2, GATA3, GCC2, GCLM, GCM1, GCNT3, GDAP2, GDE1, GDF15, GDPD1, GDPGP1, GFOD1, GJA1, GJD2, GLS2, GNAI1, GNAQ, GNG11, GNL3L, GOLGA4, GOLGA8B, GOLIM4, GOLM2,
GOLT1B, GON4L, GOPC, GPALPP1, GPATCH4, GPLD1, GPM6B, GPR35, GPR75-ASB3, GPR83, GPR85, GPRIN2, GPRIN3, GPX2, GRAMD1B, GREM1, GRIN2A, GRK3, GSPT2, GSR, GSTO2, GTF2E1, GTF2H2C, GTF2H5, GTF3C5,
GTPBP4, GVQW3, GXYLT1, GYG1, H3C7, HACD2, HAPSTR1, HAUS6, HAVCR1, HDGFL3, HDHD3, HECW2, HEPACAM, HERC4, HEXIM1, HEY2, HEYL, HGD, HGSNAT, HHEX, HHIPL2, HIF3A, HIVEP3, HKDC1, HMOX1,
HNF1A, HOMER2, HOOK3, HOXA1, HOXA10, HOXA11, HOXA13, HOXA3, HOXA4, HOXA5, HOXA7, HOXB13, HOXB3, HOXB5, HOXB6, HOXB7, HOXB8, HOXB9, HOXC10, HOXC13, HOXC4, HOXC6, HOXC8, HOXC9, HOXD8,
HPS1, HPS5, HR, HS3ST3B1, HSPA12A, HSPA1B, HSPA9, HTATIP2, HVCN1, HYCC2, IBA57, ICA1, ID2, IDE, IFT54, IGF2BP1, IGF2R, IGFBP4, IGFBPL1, IGHMBP2, IGSF9B, IKBIP, IL6ST, INA, INKA2,
INMT, INO80D, INPP5F, INSL4, INSR, INSYN2A, INTS3, INTS6, IQGAP3, IRF2BPL, IRF4, IRGQ, ISCU, ITCH, ITGAE, ITGB1, IWS1, KANK1, KANTR, KAT6A, KAT6B, KAT7, KBTBD11, KBTBD6, KCNJ15,
KCNJ3, KCNK15, KCNK3, KCNMB1, KCNN4, KCTD15, KCTD9, KDM5A, KIAA0408, KIAA0586, KIAA0825, KIAA1586, KIF18B, KIF1B, KIF1C, KIF3A, KIF3B, KIF5B, KIFBP, KIN, KIT, KLHDC7A, KLHL7, KLLN, KPNB1,
KRT222, KRT81, KSR2, KYNU, LACC1, LACTB, LARP4, LCE1E, LCMT2, LCOR, LDAF1, LDB2, LDHD, LDLRAD3, LEO1, LETM1, LGALSL, LHX2, LHX8, LILRA5, LIMD1, LIN28B, LIN7A, LIN7C, LINGO1,
LIPH, LLGL1, LLPH, LMO3, LMOD3, LMTK1, LONP2, LONRF1, LPAR4, LPGAT1, LPIN1, LPIN3, LPP, LRFN3, LRP3, LRRC37A3, LRRC4C, LRRC58, LRRC69, LRRC7, LRRC74B, LRRFIP1, LRRK1, LRRK2, LYPD4,
LYRM1, LZTS3, MACC1, MACROH2A2, MAFF, MAGED4B, MAGI2, MAP1B, MAP3K14, MAP4K4, MAPKBP1, MARCHF6, MARVELD2, MAST4, MAVS, MCAM, MDM2, MDM4, MED12L, MED19, MEIS1, MEMO1, MESD, METAP2, METTL16,
METTL2A, METTL8, MFN1, MGA, MGAM, MGST1, MICU3, MIMS2, MIX23, MIXL1, MLLT11, MMACHC, MMP24OS, MNX1, MOCS1, MOGAT3, MORC4, MPL, MPV17L, MREG, MRM3, MRNIP, MRPS11, MRPS23, MS4A2,
MSI1, MSR1, MSRB3, MSX1, MSX2, MTA2, MTARC2, MTG1, MTMR9, MUC13, MUSK, MVP, MYO15A, MYO15B, MYO3B, MYOG, MYSM1, NAA30, NAALADL2, NABP1, NADSYN1, NALF2, NAP1L2, NAP1L4, NARS1,
NAT8, NCALD, NCBP3, NCOA1, NCOA4, NCOA7, NCR3LG1, NDUFV3, NEDD4L, NEDD9, NEFL, NEFM, NEK5, NEK8, NEK9, NEO1, NEUROD1, NEUROD2, NFIA, NFIB, NFILZ, NFKBIB, NHLRC1, NIPA1, NIT2,
NKX2-5, NKX3-1, NLRP2, NLRP2B, NMT2, NNMT, NOCT, NOG, NOL4L, NOL9, NOLC1, NOM1, NOP56, NOPCHAP1, NOX4, NPEPL1, NPHP3, NPY1R, NR0B1, NRCAM, NRG1, NRG2, NRP1, NSMCE3, NT5C1A,
NT5DC3, NTNG2, NTPCR, NTS, NUAK2, NUBPL, NUDT11, NUDT19, NXPE3, OAF, OFD1, OGA, OLFML3, OMD, OPHN1, OPN3, OPRM1, OPTN, OR10H5, OR1I1, OR2C3, ORC6, OSBPL6, OSR1, OSTM1,
OTUD1, OXA1L, OXTR, PAFAH1B2, PAIP2B, PALLD, PALS2, PAN3, PAPPA, PAQR5, PAQR7, PAQR9, PARD6B, PARVB, PATJ, PAX6, PBDC1, PBX1, PCDH17, PCDH9, PCDHA5, PCDHA6, PCDHB11, PCDHGA10, PCGF5,
PCM1, PCNX2, PCSK6, PCYOX1, PDCD4, PDE10A, PDE12, PDE3A, PDE4B, PDF, PDGFA, PDHA1, PDHX, PDLIM5, PDZD8, PEBP1, PER2, PFAS, PGAP4, PHACTR1, PHACTR3, PHC3, PHF14, PHGDH, PHLDA3,
PHYH, PIAS2, PIGB, PIGH, PIGX, PIK3C2A, PLAA, PLAG1, PLAGL1, PLBD2, PLCD3, PLCXD2, PLD3, PLD5, PLEKHA3, PLEKHH1, PLEKHH2, PLIN4, PLK2, PLOD1, PLXDC1, PM20D2, PNISR, PNMA2, PNMA8C,
PNRC1, POF1B, POLGARF, POLR1B, POLR1E, POLR1G, POLR2D, POLR2L, POLR3G, POMZP3, PON2, POPDC3, PPARG, PPFIBP2, PPIC, PPIL6, PPM1K, PPM1N, PPP1R15B, PPP1R2B, PPP3CA, PPP4R3A, PRAME, PRCP, PRELID2,
PRICKLE3, PRKX, PRND, PRNP, PROCR, PRPF18, PRRG3, PRXL2A, PRXL2C, PSEN1, PSEN2, PSG2, PSMA4, PSMD7, PTEN, PTGDR2, PTGFRN, PTGIR, PTGR1, PTGR3, PTGS2, PTP4A1, PTPN14, PTPN20, PTPRS,
PVR, PXMP2, PXYLP1, PYGO1, QPCT, QSER1, RAB11FIP1, RAB11FIP2, RAB12, RAB1A, RAB29, RAB2B, RAB39B, RAB3B, RAB3GAP1, RAB3IL1, RAD52, RAMACL, RANBP2, RAPGEF4, RASGEF1B, RASGRP4, RASL11A, RASSF2, RASSF6,
RBBP6, RBFOX3, RBM17, RBM20, RBM24, RBM3, RBM34, RBM41, RBM6, RBP4, RBPJ, RC3H1, RCN1, RDH10, RDH11, RDH14, RDX, RECK, RECQL, RELL1, RETSAT, RFK, RGS16, RGS2, RHD,
RHOQ, RHOU, RHOXF2, RHPN2, RIC3, RIMKLB, RIN2, RIOK2, RIPOR2, RNASE3, RNASEH1, RNF103-CHMP3, RNF122, RNF152, RNF168, RNF19B, RNF215, RNF24, RO60, RP9, RPL27A, RPP30, RPP38, RPS27L, RPS6KA6,
RRM2B, RRP15, RRP8, RSKR, RSPO3, RTL5, RTN4RL2, RUBCNL, RUFY2, RUNX3, SACS, SALL4, SAMD12, SAMD15, SAMD3, SAPCD1, SAR1A, SBK2, SBNO1, SCAF8, SCARA3, SCIN, SCLY, SCN7A, SCO1,
SCRG1, SCYL3, SDC3, SDE2, SEC23IP, SEC62, SEC63, SELENOS, SENP2, SENP5, SEPTIN10, SEPTIN5, SERAC1, SERF1A, SERINC3, SERPINB9, SERPINE1, SERTAD1, SESN1, SFRP1, SFRP4, SFTPA2, SFXN2, SFXN3, SGK3,
SGO1, SGPL1, SH2D2A, SH2D3A, SH3BP5, SHANK1, SHH, SHISA2, SHOC2, SHOX, SHOX2, SHTN1, SIRPA, SIX3, SKIDA1, SKIL, SLC10A4, SLC12A2, SLC12A4, SLC16A1, SLC16A4, SLC17A3, SLC19A3, SLC22A3, SLC23A1,
SLC24A4, SLC25A15, SLC25A16, SLC25A37, SLC25A45, SLC25A48, SLC26A2, SLC26A4, SLC30A1, SLC30A10, SLC30A3, SLC30A7, SLC35A3, SLC35B4, SLC35E1, SLC35E4, SLC35F1, SLC35G1, SLC35G2, SLC36A2, SLC38A1, SLC39A14, SLC43A2, SLC44A1, SLC46A3,
SLC48A1, SLC4A1, SLC66A3, SLC6A2, SLC7A10, SLC7A11, SLC7A2, SLC7A7, SLC9A2, SLCO1B3, SLITRK2, SLITRK4, SLITRK5, SLK, SLU7, SLX4IP, SMAD2, SMIM29, SMKR1, SMOC1, SMOX, SMU1, SNF8, SNORC, SNX10,
SNX27, SOAT1, SOCS2, SOCS4, SOD2, SOWAHC, SOX11, SOX17, SOX6, SP100, SP6, SPATA17, SPATA18, SPATA4, SPATS2, SPECC1, SPG7, SPMIP4, SPPL2A, SPRYD7, SPX, SQSTM1, SRC, SREK1, SRFBP1,
SRGAP1, SRGAP2B, SRGN, SRP19, SRRM1, SRXN1, SSH1, SSR3, ST3GAL2, ST6GAL2, ST8SIA1, STAG2, STK31, STK4, STMP1, STON2, STRIP2, STRN3, STXBP3, SULF2, SULT1A1, SUPT20HL2, SWAP70, SYAP1, SYNPO,
SYNPO2, SYT12, SYT13, SYT14, TACC1, TACC2, TACR1, TAF13, TAF3, TASOR2, TATDN3, TBC1D20, TBC1D7, TBR1, TBX18, TBX2, TBX3, TCEAL9, TCF7, TCP11L1, TCTN3, TDRD1, TDRD12, TDRP, TF,
TFAM, TFAP2C, TFAP4, TFPI2, THAP5, THBD, THRB, THSD1, THSD7A, TIGAR, TIMM21, TIMP4, TLCD2, TM4SF18, TM4SF20, TM4SF4, TM9SF3, TMBIM4, TMED4, TMEM106B, TMEM184C, TMEM185B, TMEM33, TMEM37, TMEM47,
TMEM92, TMEM97, TMEM98, TMEM9B, TMLHE, TMTC3, TNFRSF10A, TNFRSF10B, TNFRSF25, TNFSF13B, TNPO1, TNRC6B, TOB1, TOPORS, TOR1AIP2, TOR4A, TOX3, TP53, TP53I11, TP53I3, TP53INP1, TPH1, TPM1, TPM2, TRAM1,
TRIM13, TRIM33, TRIM41, TRIM59, TRIM72, TRIM9, TRIML2, TRMT6, TRNP1, TRPC3, TRPM6, TSLIG1, TSLIG3A, TSLIG3C, TSNAX, TSPAN14, TSPAN33, TSPYL1, TTC17, TTC19, TTC28, TTC39B, TTC7B, TTL, TTLL10,
TTPA, TUB, TUBGCP5, TUFT1, TUNAR, TWNK, TXNL1, TYSND1, UBASH3B, UBE2D4, UBE2Q2, UBE2W, UBXN2B, UBXN4, UCHL1, ULBP3, UNKL, UPF2, UPK1B, UQCRC2, UQCRFS1, UQCRHL, URI1, USF1, USH1C,
USP27X, USP28, USP47, USP7, USP8, VAMP2, VAPA, VAX1, VCAN, VGLL3, VIM, VLDLR, VPS37A, VPS53, VRK3, VSIG10, VSIR, VTN, WDR43, WIPF1, WIPF2, WIPF3, WTAP, XKR4, XPC,
YME1L1, YPEL5, YY1, ZBED3, ZBTB11, ZBTB20, ZBTB38, ZBTB8A, ZC2HC1C, ZC3HAV1, ZEB1, ZKSCAN5, ZMAT3, ZNF141, ZNF146, ZNF195, ZNF2, ZNF219, ZNF260, ZNF268, ZNF280A, ZNF280B, ZNF302, ZNF316, ZNF317,
ZNF333, ZNF337, ZNF37A, ZNF397, ZNF414, ZNF417, ZNF426, ZNF428, ZNF462, ZNF480, ZNF493, ZNF527, ZNF546, ZNF557, ZNF652, ZNF66, ZNF703, ZNF711, ZNF770, ZNF780A, ZNF786, ZNF805, ZNF891, ZNFX1, ZNG1A,
ZNG1E, ZSWIM1, ZYG11A

Down-regulated or lower (1341):
TMEM154, SLC16A7, TMEM139, UBE2E3, CHMP1A, EHMT2, PODXL2, GRIN2D, IFI27, SNRPF, TMEM39B, HPCA, ADGRF1, EEF1AKMT1, GPANK1, SP140L, AGAP1, JPH1, ELAVL2, CDC42EP3, PDE5A, ARHGDIA, FASN, ARL4C, FOXP4,
CNTNAP4, GNB1L, PRSS23, AP2B1, ALDOC, KRT7, AP3S1, TMEM9, PREX2, HEY1, LTAP1, TMEM156, POU6F2, SLC50A1, ARF1, ZNF701, INHBB, FAM89B, NDUFB11, PKM, ESRP1, RHOA, SLC52A3, ZNF814, SKAP2,
ZBED2, RPL34, MCM5, KLHL35, HNMT, MPP7, IRS1, NHERF2, ATP9A, PCDH20, EMP1, ALPK3, PTBP1, FMNL3, SPATC1L, EFEMP1, RPL22, SSNA1, MYL9, RBMX, MGMT, GRB2, SYNGR3, TOP6BL, DNTTIP1,
INF2, PKN1, ABHD12, CCR3, SRPX2, NCBP2AS2, TNIK, UBE4B, ZRANB3, MED22, KLHL13, PPP1R14B, RANGAP1, MT1F, PTTG1IP, LRP5, MCTP2, CTDSPL, ILRUN, ANP32B, TMTC2, TRIM61, LIMA1, HNRNPA1, AREG,
PROM2, PBX3, ADAM15, SNAPC4, FGF9, PTK7, GNAO1, LGALS9, METTL25B, GATB, CDKN2A, ACTG1, CENPB, MMP12, NOS1AP, TNNT1, SCNN1A, ZNF718, ZMIZ1, CHURC1-FNTB, TMA7, CDK14, DDX43, ANTXR2, TANC2,
ARHGAP8, SH3GLB2, TAS1R3, NELFB, CDHR4, WFDC2, TSPAN5, RPS5, NAV2, HTR2C, NAPRT, SPINT1, PPP1R11, ARHGEF19, EPHB2, SMARCA4, TMEM258, RALY, PPP6R2, SEMA3A, EMB, RPL27, PARD3B, ZNF528, KCNQ5,
KCTD8, SNCG, SACK1A, DSC3, GPX4, FAM133A, KCNN4, CSNK2B, NKD2, SENP7, KLC3, CNRIP1, SCYL1, LDLR, ADAM8, SLC25A39, MCUB, MUC1, SNU13, AURKAIP1, EFHD2, DCAF11, NRP2, LSMEM2, MTAP,
MKNK2, EMC9, RARA, COPE, GRK6, SHROOM3, SDC2, ATP5MF, MRPL13, LRRC1, GPR158, NEDD8, RACK1, DCXR, PEX6, TMSB4X, TIGD7, EXOSC4, SMDT1, CUTA, MCMDC2, TMC8, MEIOB, NUP85, MAPRE2,
PCBP2, STT3A, ANAPC10, H2AC6, CCNB1, SRSF2, CGNL1, STMN1, OSBPL5, INSIG1, TBC1D22A, POLR2H, HMGA1, RNF17, ATAD2, LSM4, RAC2, TREM1, IKZF2, GNG10, RPL17-C18orf32, CMSS1, FRMD5, POLR1H, CKS1B,
ATP6V1H, RPL37, RPLP0, PAEP, PLEKHA7, IFI44L, NGEF, CELSR1, RNASE1, GAGE1, CLDN7, FCRLB, COMT, PLK1, WDR83OS, IFI44, FIBCD1, RAP1A, ADAP1, RASGEF1A, PHF19, CD163L1, EPS8L1, HSD11B1L, RPS21,
PSMA6, GRK2, NXF2, SNRPG, STAP2, SSR2, MRPS35, DAPP1, GPSM2, PSMB7, IL7R, VMP1, SPINK5, RTL8B, SLCO4A1, RNASE12, SEPTIN9, CTSD, PKIA, DDX60, ABT1, C16orf89, VCX, LPCAT1, APOL3,
AK2, PSME1, NDUFAF8, MYO1D, UVRAG, KRABD1, NR2F1, TRAPPC9, MAGI3, ERP29, PCDH7, LGALS3, MMACHC, RPS10, HDGF, NDUFA2, SEH1L, GALNT15, NUDT21, SLITRK6, CYP2E1, HPRT1, PAGE5, SPATS2L, NME2,
CCNF, RPS6KA2, BTN3A3, EPN3, LHX1, PCGF3, TBC1D16, SPIRE1, SEPTIN6, ABO, DLGAP3, BOLA2B, PLAAT4, CALN1, TACC3, ISG20L2, EHD4, MAGEA8, UBALD2, NRL, LAPTM4B, DDX39B, SMYD3, TIMP2, CSAG3,
TMEM25, RPL39, CCDC33, NDUFB1, TSTD1, GRHL2, PRKCH, WNT7A, ARLN, LRATD1, GALNT3, RPL39L, RPL12, ACTR3C, SLC2A12, FAM3C, WNT10A, PARP8, RGS5, TMPRSS11E, BOP1, TWSG1, SUN2, NFATC4, CHCHD7,
MAPK13, ENO1, BST2, SCAND1, H2AX, CELF2, RCC2, PXMP2, PCYT2, ZNF512B, NOP10, CDA, PARP10, RPL41, TMEM131L, ABHD11, CRABP2, ZNF625, PIP4P1, ANO1, CFAP20DC, FOXR2, SNAPIN, TSPO, TADA3,
MYL12A, CD276, MAGEA12, CFAP45, CAMK2D, DUSP6, LOC102724023, CTNND1, DCTPP1, CITED2, YY1AP1, SLC51A, SAPCD2, FAM227B, ZNF185, UBE2D2, GBP1, MCM6, RPS11, EEF1G, CAPN5, ADIRF, SCARF1, SYK, RAB7A,
RPS17, TXNDC16, ZNF560, RNF212, ZNF117, THOC6, SMIM22, CGAS, SCFD2, PSMB4, ITGA3, PSPC1, RPLP1, PTK6, CDYL, FBLN2, SLFN13, MPP3, SHROOM2, LRRC8A, ARB2A, SLIT2, RPS3A, PLAU, E2F1,
SPTLC3, SPTBN2, PRKCA, PSD3, IL18BP, PID1, SMARCB1, CNN2, SDR16C5, LRBA, PLEC, EIF1, MRPS21, OXCT1, NEK6, RHPN1, TK1, NTMT1, BAHCC1, KRTCAP3, PNPLA4, NTRK2, AIM2, SECTM1, VEGFB,
TMPRSS13, ETFRF1, QTGAL, ATP8A1, PCDHB15, NUP93, ARHGAP10, IQCF1, COX8A, HLA-A, ERN2, COA4, MAP4, ZNF677, ISCA2, GNB2, PTPRA, MIPOL1, TIPRL, EEF1A2, CTNNA1, HNRNPD, MT1E, BTF3L4, RFX2,
TTLL12, PPARD, CASP6, MED28, COG4, RAB25, SYT10, ARSJ, CHEK2, CAMK4, MAPK3, ZNF501, H3-3B, FNBP1, BICDL2, YWHAZ, SMC1B, GLUL, RUVBL2, PACS2, MLLT6, PRR11, STK24, SLC2A4RG, CDH15,
NDUFAF2, RMDN1, STS, STC2, FOXN3, RPS8, PCDH1, MROH6, CXCR5, PGK1, TMC6, HBE1, TBC1D4, EPSTI1, PDIA3, MDK, POLM, CTNNBIP1, NT5DC4, RPL3, ACTN1, WDR1, STAC, RUNX2, GNA15,
MYCBP2, SS18L2, RAD9A, TMEM265, DENND1A, GRB10, DTD1, PIH1D1, STX8, IMPA2, CRACR2B, SUPT3H, PRG2, SYT1, OCIAD2, TOMM22, PPP2R1A, HIKESHI, UGT8, H2BC21, SLFN12, ZNF544, MAB21L4, EWSR1, CCNG2,
SMUG1, SELENOP, CENPX, ARRB1, RNF181, CKLF, XRCC6, SMURF2, MAPKAP1, B2M, PGAM4, TOX2, ZNF761, TWF2, RPS29, H2AZ1, CDC25C, MSI2, TP63, FKBP2, UBQLN4, MCM7, FABP6, LTBP1, SH3BP1,
OXR1, CADPS, CLDN4, NMNAT3, CYP2C9, GUCY1A2, VWA1, FLII, ARHGAP9, RPS7, SPTBN1, NFKBIL1, CCDC88C, EPCAM, TIMM8B, MACROD1, TBCD, RPL10A, HNRNPDL, PRC1, GPX1, SLC12A8, FGFRL1, UBE2D3, TMEM45B,
PFDN6, S100A2, TAF12, DCPS, CTNNBL1, BRK1, PRPF38A, AK1, CTDSP1, AHCY, RPL37A, MMP13, COX7A2, FXYD3, BRME1, PYGB, PKIB, DNAJC15, NCOR2, CLSTN1, SAMD9L, BUB1B, SP140, UBE2S, TMEM59,
VANGL1, RTKN2, SMARCC1, FBXW5, LNP1, ENDOV, PTK2, SLC39A4, TNNI3, IRX3, FBXL6, PRDX2, ENDOD1, IFFO2, CCT2, PHLDA1, VAC14, LSM2, SLC16A14, PABPC1, RBM8A, SYNGAP1, SYCP2, CSTB, FMO5,
ENSA, PCDHGA12, PTPRE, SMIM14, S100A6, BICD1, MTX1, PCSK1N, KCNK2, PRDM8, RGS3, LOC102724560, DNAJA4, ATP5ME, MAEL, ACP6, RPS10-NUDT3, AUH, RPL18, CKB, TREH, PITPNC1, NES, TSC22D3, FKBP8,
DNLZ, AARD, SNRPN, PSMB3, C11orf52, VCX3B, KYAT3, PPDPF, TENM3, GALNT6, ROMO1, PUF60, TMEM108, THEM6, ADH5, LMBR1, COA1, AIF1L, KLK6, HADH, ERICH2, PIM3, ATG7, TRIOBP, NUSAP1,
EVA1A, RASSF3, ZNF584, PDGFC, GNB1, DIS3L2, BCAS3, PER3, ARFRP1, SERPINB5, TRIM2, WDR70, MBNL3, TPI1, PCDHB13, BMP6, LOXL2, EHMT1, SORT1, PLSCR1, ZNF132, DEPP1, ZNRF1, ZNF608, ARHGDIB,
HMGN2, GPT2, MX1, LYRM4, AFAP1, RAP1GAP2, CCL28, RPS15, BANK1, MRPL48, CERS6, SNCAIP, CDKN2B, LHX6, DRC10, ADRA1B, GLP2R, RPL21, PHLDA2, RPS18, SYTL3, SOX9, FUT8, EDF1, PALM2AKAP2,
TMEM125, SIVA1, RARG, PLPP6, CCSER1, CKS2, ERG28, NMU, ZNF3, RPL11, MRPL57, ELAPOR2, CCDC69, SEC14L1, ZNF649, C19orf18, STOML2, ANKS1A, PRMT6, ST6GALNAC5, CCNB3, SAP25, GNAI2, DUT, CDC50B,
RBPMS, CHRM3, KRT19, RPUSD4, MECOM, ID1, FXYD5, IQCJ-SCHIP1, PRRG2, MAL2, RPL26, SELENOH, CRYL1, PSMA8, PITX2, COMMD5, PSMB1, EDIL3, MDFI, GCNT1, SLFN5, TUBA1A, NDUFA7, SHC3, NDC80,
CAPN8, TUBB, TMCO4, RPS27, RPL35A, ABLIM3, HNRNPLL, ZDHHC14, RAB38, NIBAN2, IFITM3, SLC6A14, TBC1D1, TMEM45A, RHOD, MTHFD2L, CPLX1, UTRN, CSK, MYL6B, ZNF827, NRM, LOC112694756, BCAT1, KIFC1,
RNASEH2C, TUBB4B, SIPA1L1, APLP2, NOX5, MMP16, MVK, ITGB2, CMTM7, SLC37A4, S100A11, LAMA5, GBA3, CTHRC1, CARD16, PTK2B, CNKSR1, CCND1, GNL1, SHB, CDK9, CATSPER1, IMMP2L, NPBWR1, SPIDR,
TIAM1, CCDC57, METTL26, CLIC1, HLA-B, SBF1, STX18, DAZAP1, CPE, PRKAR1B, CDCA4, SND1, ANKRD22, EEF1D, PARK7, FOSL1, NBDY, TRIB2, HERC5, SLC39A11, IDO1, WDTC1, DIAPH3, EFNB2, CACNA2D2,
FYN, SPA17, PYM1, SNRNP40, ATP5IF1, FOXK2, PPP1R14C, DHCR24, OR51B5, HACD4, RUVBL1, MZT2A, TANC1, TMEM107, VARS1, NDUFB3, INPP4B, RADIL, SEMA4A, KLK10, PRMT1, MRPS14, LYPLA2, DTNA, CORO1A,
DNAJC19, CDCA7, HPDL, XAGE1A, SH3BGRL3, SURF1, ALDH1L1, EPB41L4B, OASL, EIF4EBP1, RXRA, KLF2, GPAA1, S100A13, POLR1B, DNAH2, BID, ZNF135, CDC20, CMTM8, RHOC, SPANXA2, TMEM141, UBC, MRPL20,
FBRSL1, COXFA4L3, RSAD2, APRT, MAML2, H2BC12, GLI3, ST6GAL1, NOTCH2NLR, WRNIP1, ZNF511, H1-2, AP2S1, MBOAT1, DVL1, PARP16, ANO10, GPC4, SYCE1, SEMA4B, RPS25, LMNA, UNC13D, TDP1, LMNB1,
RPL7A, VPS51, PAG1, H2AZ2, HS6ST2, GPC6, RPL32, LY6K, S100A10, BSPRY, PEG10, IMPDH2, OVOL2, PRSS8, NCAPD2, LAMA4, SECISBP2, CCAR2, TNFRSF18, COPZ1, SATB1, EGLN3, SLC25A6, MAD2L1, NKX6-2,
ANXA2, HNRNPC, CAB39, SOX4, TMEM216, PRSS22, CYP2J2, FBP1, NREP, SNAI2, LDHC, RAD51, CC2D2A, SLC16A3, MEX3A, ZSCAN18, TMEM123, RUNX1, KDF1, DHRS2, JRK, SPANXB1, UBE2O, NT5E, ENPP5,
POLR2F, COL8A1, RPS4Y1, MEX3D, MBOAT2, EXT1, GRAMD1C, CRYBG1, CIDEB, CYSRT1, GSTT1, UQCC2, SLBP, ETS1, RBIS, EXTL3, KHDRBS3, CALM2, TAF2, RNF223, TPM3, UBB, GUK1, ANLN, SREBF1,
TNNC1, GAGE12F, CSNK1G2, MAPK9, ATP5MG, IFITM10, HLA-C, NDRG1, POC1A, PITPNM3, CCDC18, SSBP2, TCF25, TAGLN2, CLNS1A, FDFT1, ARHGEF33, NDUFS6, HDAC5, ADAMTS3, HS3ST1, ZNF165, ETV1, RPS9, ERP27,
BUB1B-PAK6, ZC4H2, FSCN1, MED15, PYCR3, FRYL, MUC20, CASP4, NSD2, OST4, HYI, RPS14, VPS72, CLDN10, VAV2, SKA2, SYT7, KLF12, NICOL1, ANXA5, ADGRL1, TINAGL1, CSNK1D, PLAT, CYB561,
GINS2, KIF4A, EIF3H, LPCAT2, CDCA8, TMPRSS4, H1-0, H2AC25, DENND2D, RPS3, RSPH10B2, TXNIP, AP1B1, BUB3, ECE1, TRMT112, RPL5, DPM3, GTSF1, PCDHGA5, RANBP1, CHLSN, TMEM54, CAPN9, PRRT1,
CRIP2, GSDMD, CAVIN3, MCM4, MED30, SUMO2, RNF138, CTU2, RPL35, PPP6C, RPL9, HMGA2, GASK1A, LAD1, ZNF682, DIAPH1, SEMA7A, MPRIP, MRPL12, TUBA1C, DPYD, DARS1, RBX1, RPS20, SIPA1,
LAMB3, WDR45B, RPL38, VEGFA, ID4, IRF9, CSAG1, SMIM10, ARPC1B, BIRC5, ARL14EPL, BANP, TJP2, DEPTOR, RIMS2, ZCCHC24, HPCAL1, FLOT1, TTC9, PWWP3B, SHLD1, ELMOD1, ENOX2, GPRIN1, APEH,
IRF6, KCNMB4, COX6B2, ZNF280C, IFI16, GLO1, CCT3, CLIC5, TPX2, STING1, EEFSEC, H4C15, ACP5, SMIM24, SERF2, S100A9, CADPS2, LTO1, DHRSX, MEF2C, FURIN, RPS2, ATAD3B, FAU, COX7B2,
COX14, CAPZB, PLIN5, GSTP1, KALRN, MT1X, FGF13, DCUN1D5, DCAF7, GTF2E2, SLC2A1, MAP2K1, PSMG4, MOXD1, WLS, UBE2K, AIG1, FBXL13, PRR29, LRRC41, ATXN1, NKX2-1, KIFAP3, RBFOX2, DLX3,
QSOX1, VPS52, DDOST, PSMB8, SOX2, GUCY1B1, FMR1NB, MRPL11, BAIAP2, WNT9A, BARX2, WDR46, PRRC2B, SREBF2, MAP7D2, RPL36A, SSBP3, PCDHGA2, CLDN3, TRIQK, BCR, ATXN7L3B, NIPSNAP1, LAMC2, DPM2,
OR56A3, ADGRG1, ARHGEF35, MRPL3, RPA3, RPL30, C1orf21, SPAG4, PRR3, H2AJ, RAN, NDUFAF3, TSPAN1, UQCRQ, NPC2, ATP6V1G1, MPZL2, IER3, TACSTD2, AAMDC, DIAPH2, PCDHGC3, STK39, MCM3, PDLIM4,
FCMR, SRD5A1, FMN1, LYPD6, SLC44A2, LSM6, VPS28, DYNC2I2, CDK4, DNM3, ISG15, ACOT7, NBPF19, CCDC171, ANAPC11, MRPS34, ST14, PEX11B, UPP1, LTBP3, CEBPD, SYCE1L, CABIN1, LIMK2, BTC,
RGL2, CDCP1, ENTPD3, ILF3, SH3KBP1, STAG3, RADX, IGSF9, LGALS3BP, AKT1, UBE2C, EIF4A3, HSPA8, MYL6, RPS6KA4, GABRA3, SPCS3, RHOBTB3, GCA, H2BC11, ITGB6, PRIM1, EDNRA, TTLL11, CHPF,
H1-10, TCFL5, BLOC1S4, PRRC2A, SLC25A5, NELFE, MYH9, HMGB2, IRAK1, EPHA1, HSPA5, ANGPT1, KIF2C, KRT78, PPA2, PGM2, PTTG1, LGALS1, BLACAT1, ZIK1, PCED1B, CALR, EIF3I, NXF2B, EYA1,
FAM110A, NCAPG, RPL29, PDE9A, MT2A, TOX4, HNRNPK, SOX21, ILF2, ZNF486, DRC12, RAB27A, COMMD6, CHCHD6, ARHGAP29, ZNF790

Gene set: GSE119978,GSE180930 0 V 8 CISPLATIN HUMAN
Study: GSE119978, GSE180930
